NOD1
Homo sapiens, Harmonizome dataset LINCS L1000 CMAP CRISPR Knockout Consensus Signatures

nucleotide-binding oligomerization domain containing 1. This gene encodes a member of the NOD (nucleotide-binding oligomerization domain) family. This member is a cytosolic protein. It contains an N-terminal caspase recruitment domain (CARD), a centrally located nucleotide-binding domain (NBD), and 10 tandem leucine-rich repeats (LRRs) in its C terminus. The CARD is involved in apoptotic signaling, LRRs participate in protein-protein interactions, and mutations in the NBD may affect the process of oligomerization and subsequent function of the LRR domain. This protein is an intracellular pattern-recognition receptor (PRR) that initiates inflammation in response to a subset of bacteria through the detection of bacterial diaminopimelic acid. Multiple alternatively spliced transcript variants differring in the 5' UTR have been described, but the full-length nature of these variants has not been determined. [provided by RefSeq, Oct 2009] (NCBI Entrez Gene Database, 10392)

Link: https://ncbi.nlm.nih.gov/gene/10392
Set type: gene perturbation
Association: gene-gene associations by differential expression of gene A following perturbation of gene B
Measurement: gene expression by L1000 assay

Increased expression (249):
MAP7, SPOCK1, DNAJA3, HOPX, NFATC3, IKBKE, APOD, WASHC4, BASP1, PIEZO1, TPSAB1, GUSB, KRT7, NAV2, MYBL1, FASN, DEGS1, ADAT1, RABEP2, AQP3, PRKCZ, CCL19, CROCCP2, PLXNA1, PYGB,
RIN2, AMIGO2, TGFB1, SAMD4A, IFI6, TBX3, KRT17, CCNA2, MICAL2, MICAL1, DGKD, PRAME, PROS1, GSDME, DKFZP586I1420, MSMB, IRS2, MMP1, GOLGA8A, ENAH, PMP22, MET, KRT14, VEGFA, COCH,
TIMP1, LGR5, TXLNA, GGT1, KLK2, NSUN5P1, BGN, TMEM158, LBH, CD320, MICALL2, PLXNB2, HGS, PTK2, BCL7B, PLA1A, NNMT, PKP1, PXDC1, DOCK9, STK25, COL7A1, COL4A3, PKD1P1, RNF128,
RFTN1, PRKCSH, MXRA7, SFTPA2, MMP7, SKIC2, GNA11, SPON2, ST3GAL5, ADARB1, SPATA20, SPG7, MAF, SH3BGRL, PAX5, PPP3CA, TAGLN, NPIPA1, ZNF512B, EFR3A, CCL5, GPNMB, AKR1B1, TGM2, PLA2G7,
LY6E, HIP1R, ACSL1, CLCN7, CD81, LPCAT1, ARNT2, SAFB2, CTBP2, ABCC1, ECM1, CSGALNACT1, SLC38A10, TMEM63A, CD40, PLCB3, INTS1, SIK1, RAB29, FKBP11, EIF3B, DNMT3A, DDAH1, ITGA3, TACC2,
JAG1, CENPT, NFIB, DGKZ, KLK3, SOCS1, ITGAV, EML3, LMO3, ESYT1, TES, LIMCH1, CXCL9, ARHGEF1, RBM26, MAGED1, KANK1, ABCA2, GNG11, COL10A1, PRUNE2, TGFBI, PDE10A, GDF15, SFTPB,
ACADVL, DYNLL1, SLC22A3, ARHGEF18, LAMA5, SYNE1, STAG3, IPO13, PACSIN2, PERP, SPHK1, DDX11, RPS4Y1, GGTLC1, PNISR, SLCO3A1, HSPA1A, UBR4, HOMER3, TSPYL5, OFD1, TSPAN4, SGK1, TP63, COMP,
PILRB, MAP3K5, NOTCH2NLA, AEBP1, FOLH1B, CORO1B, NBL1, LDOC1, WDR13, FN1, QSOX1, TUFT1, LTBP2, RGS16, SIDT2, NPY, RANGAP1, PLXND1, PLAAT3, AP1G2, FAM53B, NUPR1, ATG4B, PLSCR3, DVL1,
CCN3, PARP8, ABCC4, EFHD2, MARCKSL1, AGR2, STXBP2, TMC6, FARP1, CACNA1D, CLDN1, HERC2, MAOA, SLC4A2, GOLGA8H, MTCL1, TCIRG1, CSPG4, LUC7L3, ADCY1, RGL2, NSUN5, UXT, TARP, LONP1,
MYO6, GZMK, TGFB1I1, SFI1, LUM, CAPN2, KCNN2, ZMIZ1, ARPC1B, ZBTB20, PDLIM5, HCRT, SLC38A1, BCHE, SLCO1B3, LCAT, MGRN1, PLCB4, PAN2, GLS, SPOCK2, ITPR3, NUMA1, ATP8A1

Decreased expression (249):
SSBP2 DEFB1 SELENOP PTGS2 BEX1 MAL DOK5 SPON1 SST AK4 CA2 CXCL12 EXOC5 B3GNT2 NREP AZIN1 FABP5 AKR1C3 S100A7 CRABP2 S100A9 PEG3 F2RL1 ITM2A SCNN1A
PITX3 CD200 YIPF5 MAP2K6 HIGD1A DHRS2 PEX2 OLFML3 BMP4 GLUL PI3 SLPI ARID4A BCAT1 TANK TAF9B NUDT21 ABCG2 SPRY1 AGPS TSPAN7 SELL MECOM CGRRF1 FUT8
KLK8 CPVL SERPINB1 HILPDA MACIR PLBD1 TGFBR2 SCAMP1 AP1S2 PELI2 ATP6V1D COMMD10 KLK6 IL6ST CXCL8 HACD3 BEX4 AOC1 CLDN10 SKP1 COX7B KCTD20 KCTD12 TXN GASK1B
GATM FCGBP SELENOT PAK1 GCA GPM6B AKR1B10 FAR2 H2AC6 PSMD10 CFI CA12 GPC3 PLEKHF2 EAPP CEL STMN2 RAB11FIP1 ACOX2 PLIN3 ARMCX2 CDC42 ALDH1A2 OXTR HERPUD1
DPYD PTBP3 KLK7 TMOD3 GNA13 CLCA4 WFDC2 ME2 MUC16 LSM1 UBE2E3 DHRS9 ELL2 ANPEP TSPAN31 CLIC5 TLR4 HSPD1 TSPAN3 NR1D2 ARHGEF3 SGPP1 SERPINA5 LGALS13 PADI2
EIF5 BTG3 NDUFS4 ICAM3 MED6 PMAIP1 ESR1 TNIP1 RPRD1A LRRC17 GHITM BBOX1 NRN1 FGL2 LDB2 GAB2 AK2 MRPL22 MAPK14 TMEM47 IDH3A LASP1 PJA2 CHMP2B UQCRC2
EMX2 EMP1 BAMBI OLFM1 HIPK3 TFDP1 DLAT CES1 KLK10 MEN1 JPT1 NAT1 MAGT1 FCER1A S100A14 XPO7 MOCS2 DCTN4 ATP5F1C CLEC2B S1PR1 SERPINA3 ASH2L MARCKS CHEK1
NOLC1 PRKCQ GPR183 TPBG TMEM176B RPA3 DAZAP2 MAN1A1 DNTT CRK SLC39A9 SKIC8 FKBP5 CLU ARL3 CRYZ SRSF1 WDR48 RPL26L1 SLC1A3 TXNIP LYPLA1 RHOH CHST15 SPINK5
TFPI CD59 POLE2 STEAP1 TSPAN6 SIRT3 CTSS DCK RBBP4 PLCB1 TTC1 TUBB2A TIMM9 CHODL TMEM176A ATP6V1C1 RPP14 RIMBP2 TSLIG2 GEMIN2 MRPL18 CD86 PDP1 CCL14 MARCHF7
REEP5 POT1 RCAN1 KPNA4 UBR5 HSPA12A ETS1 HSBP1 CHMP1B IRF4 PSMA3 NAV3 CCDC6 PDK1 RBX1 TPM4 SDHD NPM1 FZD6 SOX17 COX5B FLI1 SAMSN1 DNAJB9
